CAMK2G knockdown 96h MCF7
Homo sapiens, Enrichr library L1000 Kinase and GPCR Perturbations

Set type: genes differentially expressed after knockdown, knockout, mutation or overexpression of the named gene
Resource: https://clue.io/

Up-regulated or higher (300):
ABHD18, ADIRF, ADM2, AGRP, AJAP1, ANKRD55, AP5S1, AP5Z1, APOO, ARAP3, ARHGEF2, ARL4D, ASCL3, ASMT, ATP10A, ATP1B2, ATP6V1D, BAGE, BBS9, BCAN, BCAP29, BCAT2, BORCS8, BRD1, BRINP3,
BTN2A1, CA5B, CACNA1B, CACNA1I, CADM1, CALML3, CAMK2A, CANT1, CATSPERZ, CCDC30, CCDC57, CDH12, CDKL5, CEACAM4, CETN1, CFAP410, CFAP74, CHD2, CHD5, CHRM3, CHRNE, CISH, CLCF1, CLOCK, CNTN2,
COQ4, CPLANE2, CST8, CXXC1, CYP2C19, CYRIB, DAZAP1, DCLRE1A, DCT, DDX1, DDX31, DHPS, DHX35, DIRAS3, DKFZP434A062, DKFZP547G183, DMWD, DNAH7, DNAI1, DNAI4, DOCK1, DPH5, DRD2, DSTNP2, DYNC2I1,
ECHDC3, EFNA5, EFR3B, EHF, EHMT2, EIF3I, ELL, EN2, EPB41L5, EPHA3, EXOC7, FAAP24, FAM107A, FAM110D, FAM174B, FARP2, FBXO9, FLJ22184, FOXJ1, FZR1, GABRB2, GAS6, GBF1, GBX1, GCN1,
GCNT2, GDF9, GH2, GK, GLP1R, GLP2R, GRIN2C, HAND1, HGC6.3, HIRA, HNF1B, HOXA6, HPR, HPS1, HRH2, HS3ST1, HYDIN, IFI35, IFT122, IL1A, IL25, IL5RA, INE1, INHBC, IQCK,
IQGAP1, ITSN2, JAK2, JCHAIN, KCTD17, KIF17, KIR3DL3, KLHL28, KLHL35, KRT32, KRT38, KRT8, KSR1, LAMA1, LINC01711, LOC100131532, LOC100272228, LOC729164, LONP2, LRRC31, LRRC40, MAGI1, MAGOH2P, MAP2K5, MAST1,
MATCAP2, MBD4, MC5R, MDN1, MGAT3, MGAT5, MIER2, MMP11, MNAT1, MPP3, MRPL24, MRPS12, MSI1, MTNR1B, MTREX, MTSS1, MUS81, MYH14, MYL10, MYOC, MZF1, NAA11, NCAPH2, NDOR1, NDUFA5,
NDUFAB1, NDUFB7, NELFE, NEUROG1, NOS1, NPTXR, NR0B2, NTRK3, NUCB2, OCRL, OR1G1, OR2B6, OR3A1, OR6A2, OR7C1, OVOL1, P4HB, PAK1, PAM16, PCDHA5, PDE4C, PGK1, PI3, PICK1, PIGB,
PIK3R2, PKNOX2, PLAAT2, PLPPR3, PNRC1, POLR2J4, POLR3E, PPP6C, PRDM12, PRM1, PROZ, PRPF31, PRRC2A, PSMC6, PTCH2, QPCTL, RAB11FIP1, RAB36, RABGGTB, RFPL3, RNF167, RPA4, RPL13, RPL24, RPL32,
RPL37, RPL7, RPLP1, RPS16, RPS20, RPS23, RPS25, RPS3A, RPS4X, RRN3P1, RRP8, RUVBL2, RYR2, SCCPDH, SEMA3G, SEPTIN2, SHC3, SHPK, SHTN1, SLC4A5, SLC5A7, SLC66A3, SLC67A1-AS, SLC6A7, SLC9A1,
SLC9A3, SMAD5, SNX29, SP140L, SSTR2, SSTR3, STX1A, SUB1, SYT12, TBX6, TESK2, THTPA, TLX1, TMEM14B, TMEM238L, TNFRSF14, TNK2, TOB1, TRAPPC6A, TRBC2, TUB, TULP2, TVP23B, UBR2, UNC5C,
VEZT, VILL, VPS35, VPS53, VSTM4, WDR59, WDR76, WNT2B, WNT6, WRN, WSCD2, YWHAB, ZBP1, ZBTB22, ZBTB7A, ZC3H7B, ZCWPW1, ZFHX2, ZNF324B, ZNF337, ZNF451, ZNF500, ZNF551, ZNF573, ZNF654

Down-regulated or lower (300):
RFC4 ADAM29 MYL3 ANKRD17 FGF8 EFEMP2 USH2A NCAPH PKD2L2 LOC1720 MAPKAPK5-AS1 CRYBA1 GTF2A2 ATXN3L CADM4 TMED5 ITGB5 PRR16 SYCP1 NUS1P3 PADI4 SMURF2 CDH20 SCN11A NFKB1
ACP2 CERNA1 GPR135 ZNF134 LOC51145 MYL6B KNL1 SAFB SMG9 CLDN9 ZMYM5 WDR1 BRD4 ARMC7 RRP1B ACTR1A TEX13B OSGIN2 ST13 TRAM2 MED8 MRM1 SENP3 ASCL2 SLC7A1
MNMIP1 RPS29 CTDNEP1 PURG KIF14 SLC25A32 FTL PGBD5 FSCN2 EFCAB14 KCND1 KPNA2 GARRE1 PNMA2 DOK4 IL26 PAPOLB SNTB2 SLC46A3 PREB ELAVL1 FEN1 ANTXR1 DDX19A KHSRP
CTSV KIR3DX1 CD28 KCNJ15 SMAD3 RAB4B IFNA8 GPR137 LRRFIP2 GCM2 TTI2 KDM4D TGIF2 CYLC2 KLHL7 HHAT TECTA LYPLA2 MTA2 SH2D1A MLYCD SMAD2 CIAPIN1 NDC1 CFAP43
ABHD17B LRRC14 MXD1 PRDM9 AREL1 KIN LYPLA2P1 GVINP1 AOC2 SOX1 ZNF334 SLC43A1 DCAF17 OPRM1 ITGB8 UBE2A EMILIN1 LMTK2 H4C6 IDI2-AS1 CCDC15 SMC4 SPO11 PDE6A CASKIN2
SLC4A1AP MNT APLNR RRP1 SQSTM1 LARP4B ZCCHC10 DOCK5 ZNF674 POU4F2 STMN1 POU3F4 PPP2R2B TACC3 NRDE2 CHML AANAT C1orf21 PPP3CB KIF1C TROAP UTY MTHFS MBL1P DHX57
MAK NMRK2 SSR1 KPNA3 ASIP SMG5 KDELR3 ABRAXAS2 ARHGEF12 ZBTB6 ZSCAN32 SH2D3A UBE2I TEDC2 ERCC1 PRPS1L1 SENP5 LILRB2 ANKRD12 DIAPH3 COQ2 KLHL36 CYP3A4 DELEC1 CSTF2
ARID4B POU3F1 LARGE1 COX6B1 SMURF1 GNGT1 RAVER2 BTF3P11 H1-1 MLNR IFNA1 ASXL1 RAD51B SLC18A1 TFAM LMAN2L ZNF142 OSBPL10 PACS2 IST1 ASB4 DERL1 HSPBAP1 SMPD1 LIMK1
STIM1 NECTIN1 GNL3LP1 RND3 ABCD2 CAD LAG3 CNTNAP2 IBSP ADAM22 AVL9 TMEM109 PMCHL1 OR7E87P HJURP VPS33B MGAT2 CDC23 PRND MAP7D3 IFNA5 ANKLE2 MIS18A CCDC28B CMKLR1
TUBB USP14 ZDHHC3 SERPINA4 GSC2 KRTAP2-4 NIN CD38 HACD3 BORA KRTAP4-7 CHRNB4 HPSE2 AP4E1 ATG101 LTN1 RAB22A PTPRJ NRF1 SS18 OTULINL TGDS IL36G RBMY2FP FIRRM
TUBA3C GNAT3 ANAPC1 LMO7 MSH4 RFPL1 TIMM23 TOP3A PAWR MTHFR ICAM1 RNASEH2A CLP1 DSN1 LARS2 GNG13 ATAD2B FAM163A ONECUT1 ZNF200 METTL13 YME1L1 ZNF234 PPEF2 NSUN7
PVR AMOT PARD6B FOXN3 MST1 SMARCAL1 TAS2R7 NRBF2 GARNL3 DGKE TSBP1 ZNF254 OGG1 FAM135A HPS6 MPRIP NUFIP1 NAA16 HTR3B CLCA3P TEX30 INHBB LORICRIN SBSPON KLRD1
